Organism: Homo sapiens
Source: Harmonizome dataset Carcinogenome Chemical Perturbation Carcinogenicity Signatures
Set type: small molecule perturbation
Association: gene-small molecule perturbation associations by differential expression of gene following small molecule perturbation
Measurement: gene expression by L1000 assay

Increased expression (38):
AMDHD2 DYNLT3 CCNF CCL2 ATP11B ZNF589 RAB21 LSM6 DCUN1D4 CHN1 E2F2 PNKP CHMP6 HOXA10 MEST MLLT11 PLSCR1 STK10 TIAM1 CYCS EDN1 ABHD6 HLA-DMA GPER1 NOL3
DIPK1A POGLUT2 TPD52L2 OXCT1 COL4A1 NOTCH1 KIF20A ADRB2 JADE2 NLGN1 ABHD4 RRS1 BBOX1

Decreased expression (22):
- DHRS7 (dehydrogenase/reductase 7)
- CASP7 (caspase 7)
- CCNB1 (cyclin B1)
- CCNB2 (cyclin B2)
- GTPBP8 (GTP binding protein 8)
- PSMG1 (proteasome assembly chaperone 1)
- UGDH (UDP-glucose 6-dehydrogenase)
- DNAJA3 (DnaJ heat shock protein family (Hsp40) member A3)
- LDHD (lactate dehydrogenase D)
- DUSP6 (dual specificity phosphatase 6)
- VDAC1 (voltage dependent anion channel 1)
- VAT1 (vesicle amine transport 1)
- TLE1 (TLE family member 1, transcriptional corepressor)
- RRP12 (ribosomal RNA processing 12 homolog)
- HACD3 (3-hydroxyacyl-CoA dehydratase 3)
- EGF (epidermal growth factor)
- SPAG4 (sperm associated antigen 4)
- TUBB6 (tubulin beta 6 class V)
- PACSIN2 (protein kinase C and casein kinase substrate in neurons 2)
- ZDHHC6 (zDHHC palmitoyltransferase 6)
- ST6GALNAC2 (ST6 N-acetylgalactosaminide alpha-2,6-sialyltransferase 2)
- NT5DC2 (5'-nucleotidase domain containing 2)

Set: CRCGN009_HEPG2_24H:D19
tris(1-chloro-2-propanyl) phosphate 40.0 um perturbation at 24 h in HEPG2 (Carcinogenome)
